Gene list: Crizotinib (hydrochloride)_NCI-H2122
Species: Homo sapiens
Database: Harmonizome dataset Tahoe Therapeutics Tahoe 100M Perturbation Atlas
Description: Crizotinib (hydrochloride) perturbation in NCI-H2122 cell line (Tahoe Therapeutics)
Set type: drug perturbation
Association: gene-drug perturbation associations by differential expression of gene following drug perturbation
Measurement: gene expression by RNA-seq

Increased expression (100):
NDRG1 GBE1 NAMPT MATR3 HSP90B1 VIM PABPC1 ZNF292 NPM1 CANX ERO1A MYOF HIVEP2 CXCL8 TENM1 HELZ GOLGA4 ZCCHC7 KDM2A TBL1XR1 PPP1R15A MAP4K4 HSP90AB1 FLNB HNRNPA1
HOOK2 EEF2 PDE10A FLNA RNF145 PLOD2 PCBP2 APP IGF2BP2 KDM6A RBM39 JARID2 STC1 SETD5 QKI NEK7 HSPA5 SQSTM1 ATP13A3 RSL1D1 RAD21 TSC22D2 GARS1 BRD2 AKAP9
ERRFI1 RPS19 RPS6 MAP2K1 MORF4L2 BHLHE40 PSMD14 HNRNPH1 NOP58 OGA MT2A RPL4 ACBD3 ELL2 COL5A2 CTNNB1 FMNL2 RPS16 CCNL1 VAPA KTN1 USP9X MKLN1 P4HA1 RBM15
DST RYBP KCNMA1 PDPK1 KRT17 DCBLD2 SND1 SPAG9 SLC25A37 HNRNPC PPP6R3 RPL12 KDM3A PCM1 NAP1L1 RPL23 CNOT2 ARIH1 EIF4G1 ZNF207 IGFBP3 AUH IPO7 SMAD3 PPP1CB

Decreased expression (100):
LMO7, MYO1E, SLTM, ITGA2, NALF1, SAMD4A, EGFR, SEMA3C, EXT1, GAPDH, BACE2, FN1, OSMR, PDE4D, SLC38A1, ATOSA, PITPNC1, IMMP2L, BPTF, CEACAM6, ZBTB20, POTEF, SERPINE2, AK1, PHLDB2,
ATP2C2, LPP, GRB10, IGF2, ANXA2, KATNBL1, VCL, TM4SF1, RPS8, SCD, BCAS3, TXNIP, DPYD, HLA-B, GPRC5A, SVIL, GPC6, LRCH3, LRRFIP1, RRBP1, ASPH, ADAMTS12, PRELID2, TMSB10, MAML2,
EHBP1, RAD51B, TPM4, B2M, PHLDA1, PATJ, RABGAP1L, MACC1, CDC42BPA, MED13L, ZMYND8, MYO9A, RICTOR, SOS1, RBM25, FBXO11, IER3, MMP1, BRIP1, MACF1, S100A9, NPAS2, CADM2, SLC38A2, SP100,
RPL19, PSD3, YWHAZ, N4BP2L2, MUC13, C6orf132, GPBP1, PKM, RPL35A, ATXN1, SMYD3, CALD1, NPEPPS, MSI2, ADGRB3, CUX1, MBD5, SYNE2, RPS21, SPIDR, ANTXR2, NKD1, GNPDA1, LAMB3, FOXP1
